Organism: Rattus norvegicus
Source: Enrichr library TG GATES 2020
Set type: genes differentially expressed in rat or human cells and tissues after a compound
Resource: https://toxico.nibiohn.go.jp/english/

Genes (204):
Pip4p2, Pter, Pla2g2a, Chchd6, Sorl1, Igf2bp3, Gnb5, Tpr, Hivep1, Akr7a3, Asb5, Wsb1, Ugt2b34l1, Cyp2j4, Lbp, Rbl1, Gnat3, Ppargc1b, Bub1, Krt87, Sack1d, Aldh1b1, Aldh1a7, Fam151b, Il1rn,
Cxcl9, Slc22a23, Pklr, Hibch, Ptprf, Acox3, Sec11c, Chi3l1, Atg10, Crebzf, Cdca2, Abcc9, Thoc2, Tmem97, Ddx17, Glyatl2, Cgn, Smc2, Inip, Mlec, Orm1, Mgst2, Racgap1, Zfp846, Crem,
Acsm5, Lox, Usp9x, Papss2, Hbs1l, Naa10, Fnip2, Cyp26a1, Sod2, Mrps27, Psat1, Ccnd1, Smc4, Nr1i3, Gstm3, Myo10, Adgrl2, Smpd3, Tnrc6b, Ssr1, Hmmr, Asah1, Pbsn, Castor2, Id2,
Cpd, Fat1, Mmp8, Srrm2, Zfp451, Psma7, Aspg, Ccdc167, Csrp2, LOC100911962, Akap8l, S100a9, Sesn1, Smarca2, Slc13a4, Kxd1, Dst, Ugt2b1, Csnk2a1, Herpud1, Stac3, Dusp1, Gskip, Cpap, Wfdc21,
Aurkb, Fads3, Bckdk, Timm10b, S100a8, Cimap1b, LOC100911806, Gstm4, Aff4, Rbp2, Sri, Stn1, Rnd2, Rmdn2, L3mbtl3, Nrep, Cpe, Aqp7, Acmsd, Zdhhc23, Znrf3, Tbl1xr1, Kif20b, Hspb1, Adh4,
Fancl, Synrg, Slc6a4, Itga5, Reep6, Helz2, Sqstm1, Tyw1, Zfp212, Cxhxorf38, Mki67, Inhbe, Mpzl2, Onecut2, Cmya5, Hectd1, Echdc1, Fam149a, Nipbl, Abcc6, Zfp189, Abcc3, Dact1, Tet3, Ptpdc1,
Spmip11, Prrc2c, Hacd1, Nucb2, Klf3, LOC501038, Inhba, Nans, Pnisr, Lpin2, Xiap, Sema3c, Zbtb20, Stfa2l2, Gsr, Acat1, Slc6a6, Srsf1, Bmpr2, Tmem176a, Slco1a6, Golt1a, Plk1, Ugdh, Kif23,
LOC134484068, Spink1, Heatr4, Mdfic, Pou6f1, Top2a, Ca2, Ptprd, Spp1, Prss32, Nicn1, Vnn1, Gsta3, Cyp17a1, Gas5, Slc34a2, Sdf2l1, Fmo5, Fkbp11, Aldh1a1, Anxa7, Ahctf1, Cenpf, Frzb, Ubash3a,
Nqo1, Ephx1, LOC100912602, Nsd3

Gene list: 7d NIM
